Organism: Homo sapiens
Source: Enrichr library LINCS L1000 Chem Pert
Set type: genes differentially expressed after treatment with a drug or compound
Resource: https://clue.io/

Up-regulated or higher (17):
APOBEC3A BTF3P11 C1orf56 CAPZA2 CTSE CYP1A2 DNAI2 FKBP14 IGHM IGHMBP2 IL16 KAZN KCNQ2 PPCDC RBKS TDRD3 TFEB

Down-regulated or lower (42):
CD207 PMP22 PMPCA UTP14A CASP2 HNRNPH2 ATP2B1 PNLIPRP2 ITGB3 CD7 NR2F6 DCAF11 DLEC1 MTCL1 NFE2L2 KHDC4 NPBWR2 SENP6 CEACAM5 CHEK1 DYNC2LI1 MAPKAPK5 SMC4 FSTL3 RARB
FAS C2CD2 CRBN ACAT2 ADSS2 BCLAF1 CD6 PIN1 DEPDC5 METRN LSR ST3GAL6 CALCOCO1 CASP1 ANXA2P2 EPS8 ZNF586

Gene list: CPC017 NPC 24H-milrinone-10.0
